Organism: Homo sapiens
Source: Harmonizome dataset CMAP Signatures of Differentially Expressed Genes for Small Molecules
Set type: small molecule perturbation
Association: gene-small molecule associations by differential expression of gene following small molecule perturbation
Measurement: gene expression by microarray

Increased expression (100):
- AAGAB (alpha and gamma adaptin binding protein)
- ACOT11 (acyl-CoA thioesterase 11)
- ADAM12 (ADAM metallopeptidase domain 12)
- ALDOB (aldolase, fructose-bisphosphate B)
- ALK (ALK receptor tyrosine kinase)
- CA9 (carbonic anhydrase 9)
- CD34 (CD34 molecule)
- CD58 (CD58 molecule)
- CEACAM21 (CEA cell adhesion molecule 21)
- CLBA1 (clathrin binding box of aftiphilin containing 1)
- CLCA2 (chloride channel accessory 2)
- CNPY4 (canopy FGF signaling regulator 4)
- COL4A2 (collagen type IV alpha 2 chain)
- COL6A1 (collagen type VI alpha 1 chain)
- CTNNA1 (catenin alpha 1)
- CYP27A1 (cytochrome P450 family 27 subfamily A member 1)
- CYP2D6 (cytochrome P450 family 2 subfamily D member 6 (gene/pseudogene))
- DEFA4 (defensin alpha 4)
- DHX34 (DExH-box helicase 34)
- DPY19L1P1 (DPY19L1 pseudogene 1)
- DYSF (dysferlin)
- E2F4 (E2F transcription factor 4)
- EDA (ectodysplasin A)
- EMSY (EMSY transcriptional repressor, BRCA2 interacting)
- ENTPD3 (ectonucleoside triphosphate diphosphohydrolase 3)
- ERC2-IT1 (ERC2 intronic transcript 1)
- F13A1 (coagulation factor XIII A chain)
- FCN3 (ficolin 3)
- FRMD8 (FERM domain containing 8)
- GAD1 (glutamate decarboxylase 1)
- GK2 (glycerol kinase 2)
- GLIPR1 (GLI pathogenesis related 1)
- GOLGA8A (golgin A8 family member A)
- GPA33 (glycoprotein A33)
- GPATCH3 (G-patch domain containing 3)
- GPR15 (G protein-coupled receptor 15)
- GPR20 (G protein-coupled receptor 20)
- HAB1
- HLA-J (major histocompatibility complex, class I, J (pseudogene))
- HLCS (holocarboxylase synthetase)
- HOXC5 (homeobox C5)
- HS3ST2 (heparan sulfate-glucosamine 3-sulfotransferase 2)
- HTR4 (5-hydroxytryptamine receptor 4)
- IGFBP5 (insulin like growth factor binding protein 5)
- IGLL1 (immunoglobulin lambda like polypeptide 1)
- IL17RA (interleukin 17 receptor A)
- IRF2BP1 (interferon regulatory factor 2 binding protein 1)
- KCTD17 (potassium channel tetramerization domain containing 17)
- KMO (kynurenine 3-monooxygenase)
- KRT83 (keratin 83)
- LAIR1 (leukocyte associated immunoglobulin like receptor 1)
- LPAR4 (lysophosphatidic acid receptor 4)
- LYVE1 (lymphatic vessel endothelial hyaluronan receptor 1)
- MAGI2 (membrane associated guanylate kinase, WW and PDZ domain containing 2)
- MAPKBP1 (mitogen-activated protein kinase binding protein 1)
- MIR9-1HG (MIR9-1 host gene)
- MR1 (major histocompatibility complex, class I-related)
- MS4A1 (membrane spanning 4-domains A1)
- NDRG2 (NDRG family member 2)
- NEDD4L (NEDD4 like E3 ubiquitin protein ligase)
- NEUROD4 (neuronal differentiation 4)
- NR4A2 (nuclear receptor subfamily 4 group A member 2)
- NR6A1 (nuclear receptor subfamily 6 group A member 1)
- OAS2 (2'-5'-oligoadenylate synthetase 2)
- OR2H2 (olfactory receptor family 2 subfamily H member 2)
- OR7A10 (olfactory receptor family 7 subfamily A member 10)
- OR7A5 (olfactory receptor family 7 subfamily A member 5)
- PDE10A (phosphodiesterase 10A)
- PHF20 (PHD finger protein 20)
- PKNOX1 (PBX/knotted 1 homeobox 1)
- PLAAT2 (phospholipase A and acyltransferase 2)
- PLSCR2 (phospholipid scramblase 2)
- POU2F2 (POU class 2 homeobox 2)
- PRB3 (proline rich protein BstNI subfamily 3)
- PRDM1 (PR/SET domain 1)
- RAPGEF5 (Rap guanine nucleotide exchange factor 5)
- RBFOX1 (RNA binding fox-1 homolog 1)
- RND1 (Rho family GTPase 1)
- RUFY3 (RUN and FYVE domain containing 3)
- SEMA4G (semaphorin 4G)
- SERPINB9 (serpin family B member 9)
- SH3GL3 (SH3 domain containing GRB2 like 3, endophilin A3)
- SIGLEC8 (sialic acid binding Ig like lectin 8)
- SLC4A4 (solute carrier family 4 member 4)
- SLC6A13 (solute carrier family 6 member 13)
- SPAG6 (sperm associated antigen 6)
- SSX3 (SSX family member 3)
- STOML1 (stomatin like 1)
- SYN3 (synapsin III)
- TBC1D2B (TBC1 domain family member 2B)
- THBS3 (thrombospondin 3)
- TMT1A (thiol methyltransferase 1A)
- TNFAIP2 (TNF alpha induced protein 2)
- TNK2 (tyrosine kinase non receptor 2)
- TRAT1 (T cell receptor associated transmembrane adaptor 1)
- TRD (T cell receptor delta locus)
- TUBA4B (tubulin alpha 4b)
- VIPR1 (vasoactive intestinal peptide receptor 1)
- WHRN (whirlin)
- ZNF711 (ZFX family zinc finger ZNF711)

Decreased expression (97):
- ABCC2 (ATP binding cassette subfamily C member 2)
- AFAP1 (actin filament associated protein 1)
- ALS2CL (ALS2 C-terminal like)
- ANKRD36 (ankyrin repeat domain 36)
- ARHGEF16 (Rho guanine nucleotide exchange factor 16)
- ARMCX2 (armadillo repeat containing X-linked 2)
- ATAD5 (ATPase family AAA domain containing 5)
- B3GNT4 (UDP-GlcNAc:betaGal beta-1,3-N-acetylglucosaminyltransferase 4)
- BCAS1 (brain enriched myelin associated protein 1)
- BMP15 (bone morphogenetic protein 15)
- BMP4 (bone morphogenetic protein 4)
- BTF3P12 (basic transcription factor 3 pseudogene 12)
- CCDC186 (coiled-coil domain containing 186)
- CFAP44 (cilia and flagella associated protein 44)
- CFD (complement factor D)
- CHML (CHM like Rab escort protein)
- CINP (cyclin dependent kinase 2 interacting protein)
- CRABP1 (cellular retinoic acid binding protein 1)
- CRELD1 (CRELD disulfide isomerase 1)
- DRD1 (dopamine receptor D1)
- EAF2 (ELL associated factor 2)
- ELOVL4 (ELOVL fatty acid elongase 4)
- FAABTP (fatty acid amide binding transmembrane protein)
- FGF23 (fibroblast growth factor 23)
- FSTL3 (follistatin like 3)
- GALT (galactose-1-phosphate uridylyltransferase)
- GMIP (GEM interacting protein)
- GPR87 (G protein-coupled receptor 87)
- GTF2A1 (general transcription factor IIA subunit 1)
- H2AC14 (H2A clustered histone 14)
- H2BC4 (H2B clustered histone 4)
- HOXD11 (homeobox D11)
- HS3ST3A1 (heparan sulfate-glucosamine 3-sulfotransferase 3A1)
- IFI27 (interferon alpha inducible protein 27)
- ISG15 (ISG15 ubiquitin like modifier)
- KCNJ3 (potassium inwardly rectifying channel subfamily J member 3)
- KLF2 (KLF transcription factor 2)
- KMT5A (lysine methyltransferase 5A)
- KYAT1 (kynurenine aminotransferase 1)
- LHX1 (LIM homeobox 1)
- LOC257152
- LSM14B (LSM family member 14B)
- MMP9 (matrix metallopeptidase 9)
- MTHFD2L (methylenetetrahydrofolate dehydrogenase (NADP+ dependent) 2 like)
- MYL5 (myosin light chain 5)
- NEB (nebulin)
- NOCT (nocturnin)
- OCA2 (OCA2 melanosomal transmembrane protein)
- ODF2 (outer dense fiber of sperm tails 2)
- PDK1 (pyruvate dehydrogenase kinase 1)
- PGR (progesterone receptor)
- PLA2G15 (phospholipase A2 group XV)
- PLCG2 (phospholipase C gamma 2)
- PNPLA6 (patatin like domain 6, lysophospholipase)
- POLR1HASP (POLR1H antisense, pseudogene)
- PRELID3A (PRELI domain containing 3A)
- PRPH (peripherin)
- PTPN14 (protein tyrosine phosphatase non-receptor type 14)
- RAB3D (RAB3D, member RAS oncogene family)
- RCAN3 (regulator of calcineurin 3)
- RIGI (RNA sensor RIG-I)
- RNPEPL1 (arginyl aminopeptidase like 1)
- RPAP1 (RNA polymerase II associated protein 1)
- SCAI (suppressor of cancer cell invasion)
- SCRN3 (secernin 3)
- SDC3 (syndecan 3)
- SERPINE2 (serpin family E member 2)
- SGCG (sarcoglycan gamma)
- SH2B3 (SH2B adaptor protein 3)
- SLC12A5 (solute carrier family 12 member 5)
- SLC9A8 (solute carrier family 9 member A8)
- SPIDR (scaffold protein involved in DNA repair)
- SPINK4 (serine peptidase inhibitor Kazal type 4)
- SPINK5 (serine peptidase inhibitor Kazal type 5)
- STARD3 (StAR related lipid transfer domain containing 3)
- SYBU (syntabulin)
- TASL (TLR adaptor interacting with endolysosomal SLC15A4)
- TBC1D17 (TBC1 domain family member 17)
- TBR1 (T-box brain transcription factor 1)
- TGFBR3 (transforming growth factor beta receptor 3)
- TIGD6 (tigger transposable element derived 6)
- TNRC6B (trinucleotide repeat containing adaptor 6B)
- TOP6BL (TOP6B like initiator of meiotic double strand breaks)
- TREM1 (triggering receptor expressed on myeloid cells 1)
- TRIM5 (tripartite motif containing 5)
- VCPIP1 (valosin containing protein interacting protein 1)
- XRCC3 (X-ray repair cross complementing 3)
- XYLT2 (xylosyltransferase 2)
- ZBTB48 (zinc finger and BTB domain containing 48)
- ZKSCAN3 (zinc finger with KRAB and SCAN domains 3)
- ZNF10 (zinc finger protein 10)
- ZNF134 (zinc finger protein 134)
- ZNF280D (zinc finger protein 280D)
- ZNF428 (zinc finger protein 428)
- ZNF573 (zinc finger protein 573)
- ZNF675 (zinc finger protein 675)
- ZNF747 (zinc finger protein 747)

Set: niridazole-5682
